Set: ERBB3 knockdown 96h A549
Species: Homo sapiens
Database: Enrichr library L1000 Kinase and GPCR Perturbations
Set type: genes differentially expressed after knockdown, knockout, mutation or overexpression of the named gene
Resource: https://clue.io/

Up-regulated or higher (300):
PRDM9, CCDC40, ANKRA2, PSMD5, PEX16, SP2, CAT, KIDINS220, NPR1, SLC12A4, KCNA2, LPL, HADHB, EPHA1, CEP104, LIMK2, IVD, SUPT6H, TCEAL4, PHLDA3, MADD, TRIM26, GOLGB1, SEMA6A, GREB1,
CDH20, POM121, MCF2L-AS1, ZBTB7A, ATF3, EXTL1, ARMH3, MDM2, FJX1, PROP1, NAA60, BMPR2, LIM2, CYTH3, LHB, HTR2C, ULBP1, TSR3, SSTR5, PDX1, MGAT3, NIPAL3, TRIP11, DLGAP2, MYL10,
DGCR5, ADCY9, GOSR1, ARFGAP2, HCN2, KCNA10, PIK3CD, NAGLU, CLCN6, PLXNA1, DCAF4, GRIN2C, ANKRD1, ACOT11, JAK3, LOC79999, KCNK10, S100A5, PPARA, STK38, NOS2, CDX1, H2BC13, HTT, POLH,
USP34, APOA4, PPIP5K1, CHRM4, PCCA, RUNX2, CFAP410, NEU2, CSNK1G1, TONSL, FRK, FAM106A, KLHL29, PSG4, OXCT2, TAC3, PRKN, GRM1, TTC38, LUZP4, COPB2, RPS23, AKAP13, LOC399904, CCT8L2,
CAMSAP1, C6orf47, CELF3, HEPH, RAB3GAP2, SCAMP3, ZMIZ2, NR1I2, PSMD4, GOSR2, ERN1, RPL35A, EXTL3, ERC2-IT1, MYF5, SCN2B, PHF20L1, OR7E19P, ZNF79, MRTFA, LCMT2, SRF, RPAP1, PDCD6, TRBV10-2,
EXD3, INPPL1, GRIK5, POU3F4, ZSCAN2, KCNB2, TCL6, ADGRB1, TRPM3, KSR1, ZBTB43, RAD52, ACHE, ST3GAL2, RAPGEF4, PATJ, RAPSN, SELL, NFRKB, RALYL, RPS24, PRMT8, FLJ13224, MUS81, ZIC4,
CACNA1B, SYT12, ALPI, NEUROG1, MYH14, GPATCH4, EVI5, ZNF174, ZFHX2, PSEN2, HS3ST3B1, GPR157, OSGIN1, KCND3, TRIM15, CACNA1G, TRIM17, SLC6A11, KPNA6, ZNF696, AGAP2, ADAM30, AARSD1, TMEM238L, KCNA6,
CEACAM4, E2F2, MAP3K13, ERC1, PI15, TCAF1, DVL3, ZNF835, TAF1C, AMN, KLK15, SUGP1, SPTLC3, TRIM23, GEMIN7, SNRNP70, KIFC3, KRT19P2, ZBTB22, NPEPL1, ZNF768, STX6, TBR1, TBX4, PLCH2,
TNFRSF13B, HLA-DRB6, ADARB1, PSG9, ZIM2, RAC2, PPRC1, APOBEC1, DENND2A, SAFB, TRPM8, KIF13A, NECTIN1, RAP2B, WSCD2, ACTA2, NCOR2, SLC15A1, MSH3, RGS6, PSG1, RPS15, ATXN7L1, NEURL1, MEGF8,
MACF1, KCNQ4, IFNA6, WRNIP1, KDM4B, CYP2W1, FUT5, CEP164, XYLB, ESRRA, IGSF9B, LUZP1, TXNRD2, GATA1, DEPDC5, TMEM212, LOC729164, EEF1G, CELA2B, MAFK, CARD14, LOC646934, HNF4A, OR2F1, ARHGEF12,
GPC1, NXN, CCDC57, SPINK4, HOXC8, DOCK9, ZNF460, GNRH2, ALOX12P2, AAK1, NPY4R, HNF1A, CLN8, KRT8, SIK2, ADAM23, CRYBG2, C22orf31, EIF4G2, NPPB, PI4KA, URGCP, CNOT4, DPYSL4, NFKBIL1,
TLL2, IQCE, PACC1, RPS28, CUL9, SDK2, DGCR6L, NOP16, GRIA4, KLF17P1, KLHL18, LOC100130741, DUX4L8, KCNH1, CHRND, TTLL5, N4BP1, GPATCH8, SEMA6D, LINC01565, CLTC, ANKRD40CL, PTPN21, RREB1, SEMA3D

Down-regulated or lower (300):
PRKAA1 KIF25 DTNB MKI67 CLOCK TRAIP ACAA2 OAZ1 MTNR1A CENPA SRSF3 RNASEH2A CYLC1 H2AC16 NUP88 EML3 TMED10 TMPO BRCA2 CFAP74 ZNF205-AS1 TOMM22 ZFY NCAPG2 PPIA
TIMELESS TYW2 PKMYT1 ETAA1 PCLAF THADA ORC5 SH3GL1 NIN ACOT9 PARPBP THOC5 CENPI SLC7A2 KNTC1 IFT56 SH3TC2 H2AX SMAD4 PTGES3 CACYBP LOC100131825 NUP188 YJU2 NCBP1
STX2 OR2H1 AGFG1 PARP16 ADH7 ABCB8 OSER1 DOC2A MATN1 STAMBP CCL16 RLIG1 AMELY POT1 EXO1 NOL12 KIF15 H2AC17 JMJD6 P2RY6 RBMX2 ADAM20 CDC6 VPS26C BTBD2
EEF1A1 PADI4 ARK2N CENPN FIRRM VPS53 CCNA2 CDC25B PARP12 TNNI3K HAT1 ECT2 KALRN TNS2 RPL13 BUB1 ECH1 AGA PREX2 NOC2L PRIM1 ANGEL2 CSTF1 CNOT9 PPP1R3A
GAD2 DSCC1 ATAD5 NUDC RAD54L CCNB1 SLIT1 CDC25C DEFB126 RHOA GPX5 RBMXL2 PPP2R5A FBXO5 MTNR1B INTS15 TRPC2 DALRD3 VIM PIK3C3 CDC20 PCNA TAF6L SKIC8 CHAF1A
TIMP1 RFC3 SIM1 IGH TOP2A GMPPA GINS3 RAD51 FBXO40 GTSE1 SMC4 ICE2 SEC14L4 PLA2G6 EYA4 VRK3 MAD2L1 CENPU RIF1 LIPA NCAPH MAPK4 SPC25 CA5A DEAF1
NCAPG EEF1AKMT2 IFT122 ALKBH1 KRT36 CDKAL1 KIF4A NLRP1 GUCY2F GABRA2 FSHR HMGB1 PNP TRMO HSPD1 KIF2C RMI1 CEP135 BRCA1 NEIL3 MTERF4 RAD54B RPL36A CENPO MXD3
DYRK1B MAPK8IP1 CUTC FAM86C1P POP4 RFWD3 PPIAL4A POLR1F NUP85 ROS1 CSRP1 EDRF1 HAX1 GFRA3 DHODH MRPS16 PAICS HTR6 GIPR ADRA1A HIF1A ELOVL6 KIF18A TINF2 MCM10
OR2B6 PCDHGA9 MUTYH GSTM1 PCBP3 ETV1 KIF18B SCAF11 NSMCE4A NOL10 DSN1 CAMKK2 POLR3F CDKN2D ASPM ANKRD26 TTK MCRS1 FANCC ERBB3 LHPP TPX2 PSMC3IP RPS10 HJURP
TMEM209 PTPRJ IDI2-AS1 PSPN BIRC5 DTL DHFR COL4A3 HSPB1 KRT84 RYR2 NUP155 DTYMK COPS7B NADK ATF2 SCTR COPE FGF22 PSMB6 PANK4 DDIT4 SH2D3C DEPDC1 LOC100130331
KPNA2 SDHB SENP3 MELK AURKA NPHP4 RDH8 NEMP1 COL19A1 NUSAP1 FFAR2 ERCC6L UBE2C LPAL2 ADAM7 CDK1 FASN LMF2 LARP7 CDK2 PPT2 NHEJ1 NDUFA8 NUDT21 PCIF1
CDC7 H4C4 COQ7 PRDM16 BICDL1 H1-3 HDGFL3 PSIP1 FANCA PBK KIF20B PLK4 SIRT6 HOXA4 NEK2 CLDND1 RPS3A ADGRE3 CCNB2 TRIP13 FANCI MRPL20 PPAN CCDC33 PRRG3
